# pentetrazol-2092

Organism: Homo sapiens
Source: Harmonizome dataset CMAP Signatures of Differentially Expressed Genes for Small Molecules
Set type: small molecule perturbation
Association: gene-small molecule associations by differential expression of gene following small molecule perturbation
Measurement: gene expression by microarray

Increased expression (98):
- ALDH6A1 (aldehyde dehydrogenase 6 family member A1)
- CACYBP (calcyclin binding protein)
- REL (REL proto-oncogene, NF-kB subunit)
- CNTLN (centlein)
- PEX5L (peroxisomal biogenesis factor 5 like)
- CSPP1 (centrosome and spindle pole associated protein 1)
- CDH10 (cadherin 10)
- ELOA2 (elongin A2)
- HHAT (hedgehog acyltransferase)
- RPL13P5 (ribosomal protein L13 pseudogene 5)
- HOOK1 (hook microtubule tethering protein 1)
- WNK1 (WNK lysine deficient protein kinase 1)
- KIR2DL3 (killer cell immunoglobulin like receptor, two Ig domains and long cytoplasmic tail 3)
- PHF20 (PHD finger protein 20)
- GH1 (growth hormone 1)
- ZFHX3 (zinc finger homeobox 3)
- IFI6 (interferon alpha inducible protein 6)
- COL11A2 (collagen type XI alpha 2 chain)
- GRK3 (G protein-coupled receptor kinase 3)
- HERC3 (HECT and RLD domain containing E3 ubiquitin protein ligase 3)
- PPP2R1B (protein phosphatase 2 scaffold subunit Abeta)
- INHBA (inhibin subunit beta A)
- YTHDC2 (YTH N6-methyladenosine RNA binding protein C2)
- GIT1 (GIT ArfGAP 1)
- PDE6C (phosphodiesterase 6C)
- EGFR (epidermal growth factor receptor)
- CHRNA9 (cholinergic receptor nicotinic alpha 9 subunit)
- FGFR1 (fibroblast growth factor receptor 1)
- DMAC2L (distal membrane arm assembly component 2 like)
- CASP2 (caspase 2)
- LINC00652 (long independently transcribed non-coding RNA 652)
- CDK6 (cyclin dependent kinase 6)
- CSF1R (colony stimulating factor 1 receptor)
- PNMA3 (PNMA family member 3)
- GABBR2 (gamma-aminobutyric acid type B receptor subunit 2)
- TTC39A (tetratricopeptide repeat domain 39A)
- JUND (JunD proto-oncogene, AP-1 transcription factor subunit)
- SOS2 (SOS Ras/Rho guanine nucleotide exchange factor 2)
- TRIM14 (tripartite motif containing 14)
- OR1G1 (olfactory receptor family 1 subfamily G member 1)
- WDR62 (WD repeat domain 62)
- SUGP1 (SURP and G-patch domain containing 1)
- LOC257152
- MYL4 (myosin light chain 4)
- PKP3 (plakophilin 3)
- DHRS9 (dehydrogenase/reductase 9)
- ARID1A (AT-rich interaction domain 1A)
- TBKBP1 (TBK1 binding protein 1)
- TRAPPC13 (trafficking protein particle complex subunit 13)
- FZD1 (frizzled class receptor 1)
- NR2F2 (nuclear receptor subfamily 2 group F member 2)
- RUNX3 (RUNX family transcription factor 3)
- SLC9A5 (solute carrier family 9 member A5)
- LUZP4 (leucine zipper protein 4)
- PPFIBP2 (PPFIB scaffold protein 2)
- PWAR5 (Prader Willi/Angelman region RNA 5)
- PXMP4 (peroxisomal membrane protein 4)
- TGIF2 (TGFB induced factor homeobox 2)
- KYNU (kynureninase)
- PSD4 (pleckstrin and Sec7 domain containing 4)
- ASH1L (ASH1 like histone lysine methyltransferase)
- RALGDS (ral guanine nucleotide dissociation stimulator)
- TMEM63A (transmembrane protein 63A)
- SPTB (spectrin beta, erythrocytic)
- MAP3K7CL (MAP3K7 C-terminal like)
- RPL10 (ribosomal protein L10)
- DBP (D-box binding PAR bZIP transcription factor)
- REST (RE1 silencing transcription factor)
- RARRES2 (retinoic acid receptor responder 2)
- GNG4 (G protein subunit gamma 4)
- SLC35D1 (solute carrier family 35 member D1)
- RCN3 (reticulocalbin 3)
- C2CD2L (C2CD2 like)
- URB1 (URB1 ribosome biogenesis factor)
- SMAD4 (SMAD family member 4)
- ALG12 (ALG12 alpha-1,6-mannosyltransferase)
- HS3ST2 (heparan sulfate-glucosamine 3-sulfotransferase 2)
- INPP4A (inositol polyphosphate-4-phosphatase type I A)
- DUSP2 (dual specificity phosphatase 2)
- MIIP (migration and invasion inhibitory protein)
- IBA57 (iron-sulfur cluster assembly factor IBA57)
- ITGB5 (integrin subunit beta 5)
- RAD52 (RAD52 DNA repair protein)
- CPNE7 (copine 7)
- NT5C (5', 3'-nucleotidase, cytosolic)
- APOE (apolipoprotein E)
- OASL (2'-5'-oligoadenylate synthetase like)
- TP63 (tumor protein p63)
- DNAJB5 (DnaJ heat shock protein family (Hsp40) member B5)
- CLN6 (CLN6 transmembrane ER protein)
- RNF122 (ring finger protein 122)
- PDK3 (pyruvate dehydrogenase kinase 3)
- PIGC (phosphatidylinositol glycan anchor biosynthesis class C)
- CD47 (CD47 molecule)
- ALPK1 (alpha kinase 1)
- CLCN4 (Cl-/H+ antiporter 4)
- A4GALT (alpha 1,4-galactosyltransferase (P1PK blood group))
- TENM4 (teneurin transmembrane protein 4)

Decreased expression (98):
AAAS, ACADSB, ACKR3, ACYP2, ADGRG2, AEN, ARL14, ASTE1, ATAD2B, BAHD1, BAK1, BEX1, BOLA1, BRAF, C1orf159, C1orf56, C6orf47, C8ORF60, CAPN5, CATSPERZ, CCL20, CENPT, CHRNA5, CINP, CRYBB2P1,
DMBT1, DNAJC3, DUSP8, EDN1, EFNA3, EHF, ESRP2, F3, FAN1, FBXL4, FER, FGD1, FGD6, FKBP10, GDPD3, GFPT2, GOLGA8B, GSR, HDAC4, HYMAI, IKZF5, IL32, IRF2BP1, ISYNA1, KBTBD4,
KIAA0232, KLHL36, LIG1, LIMS2, LIN7B, MAGOHB, MAPK12, MBTPS2, MED15, MFSD11, MICA, MID1IP1, MX1, MYL9, NPFFR1, NTHL1, OSMR, PAFAH1B2, PIGL, POLR2J2, POLR3D, PPP1R3C, PPP4R3B, RAP1GAP2, RMND1,
RNF19A, RPP25, SCN9A, SPATA2L, ST6GALNAC5, STAG3, STAG3L4, STBD1, TBC1D19, THOC1, TMEM183A, TMEM8B, TRMT13, TRMU, TSKU, TUBA3D, TUBG2, TYW2, USP5, WDR19, ZBTB39, ZNF226, ZNF692
